Gene set: 9hr chlormadinone
Species: Rattus norvegicus
Database: Enrichr library TG GATES 2020
Set type: genes differentially expressed in rat or human cells and tissues after a compound
Resource: https://toxico.nibiohn.go.jp/english/

Genes (813):
Abca1, Abca8a, Abcc2, Abcc9, Abhd5, Ablim3, Abracl, Acacb, Acat2, Acer2, Ackr3, Ackr4, Aco2, Acsbg1, Acsl1, Acsl3, Acss2, Actg2, Adam6, Adamts7, Add3, Adgrf5, Adgrv1, Ago1, Ahsa1,
Aimp2, Akap7, Akr1b15, Akr1c14, Akr1c3, Alad, Alas1, Alg12, Alg2, Ankrd33b, Ankrd46, Anxa3, Ap3s1, Apbb2, Apbb3, Apol7a, Aqp9, Arfgap3, Por, Arhgap26, Arhgap42, Arhgef3, Atg4d, Atl2, Atosa,
Atp11a, Atp23, Atp2b2, Atp6v0e1, B4galnt1, Bag3, Banp, Bbs2, Bbs4, Bbs7, Bcar3, BCL2A1A, Bcl2l11, Bcl6b, Bco1, Bdh1, Bet1l, Bkgd, Blm, Bmf, Bmp4, Bnip3, Bnip3l, Bop1, Btg2,
Bysl, C12h12orf76, C1S1, C2cd2l, C2h1orf162, C5h1orf210, Ca14, Ca3, Ca5b, Ca8, Cacnb2, Calcrl, Camk2d, Capn5, Caprin2, Carhsp1, Cask, Casp3, Cav2, Cc2d2a, Ccl24, Ccl4, Ccn2, Ccnd2, Ccng2,
Cct6a, Cd48, Cd74, Cd83, Cdh11, Cdh2, Cdr2, Cela1, Cemip, Cenpl, Cep70, Cfap20, Cgn, Cgref1, Chac2, Chd1l, Chdh, Chic1, Chn2, Chodl, Chordc1, Chrna2, Ciao2b, Ciapin1, Cib2,
Cimap1b, Cirbp, Cish, Cited2, Cldn10, Cldn25, Clec4a1, Clec4a2, Cmtm3, Cndp2, Cnot6l, Col4a3, Col4a5, Colec12, Commd10, Coq10b, Coq8a, Coro1a, Cotl1, Cpap, Cpb1, Cpe, Cpt2, Crat, Crem,
Crip1, Crot, Crym, Ctc1, Cth, Ctps1, Ctsc, Cux2, Cxcl1, Cxcl12, Cyp26a1, Cyp2a2, Cyp2u1, Cyp3a18, Cyp3a23-3a1, Cyp4a1, Cyp4b1, Cyp4f17, Cyp51, Cyp8b1, Dab2, Dazap1, Dclre1a, Dctd, Ddah1,
Ddhd1, Ddit4, Ddx39a, Ddx49, Ddx60, Degs1, Dennd2a, Dgkd, Dhdds, Dlgap1, Dnaaf9, Dnaja3, Dnajb1, Dnajb9, Dnajc12, Dnph1, Dorip1, Dpt, Dpy19l3, Dscc1, Dusp6, Ecscr, Edem1, Edil3, Ednrb,
Eef1akmt2, Egr1, Ehhadh, Eif2ak4, Eif2b3, Eif4ebp3, Elapor1, Elovl2, Emcn, Emg1, Eml4, Enpp2, Epcam, Epha2, Eprs1, Esd, Esrp1, Esrra, Etfrf1, Ethe1, Exo5, Exoc3l2, Exosc5, Extl1, Fabp4,
Fabp5, Fabp7, Fads1, Fads2, Fahd1, Fam13b, Fam174c, Fam220a, Fam32a, Farsb, Fat4, Fbxo21, Fbxo5, Fcgr1a, Fcgr3a, Fer1l5, Fgl1, Fitm2, Fkbp11, Fkbp5, Flad1, Flii, Flrt3, Fmo2, Fmo3,
Fndc3b, Foxa2, Foxa3, Foxh1, Frat2, Frmpd4, Ftsj3, Fundc1, Fxr1, Fxyd6, Fyb1, Fyn, Fzr1, Gadd45b, Gadd45g, Gas6, Gask1b, Gatm, Gbp2, Gbp7, Gde1, Gemin8, Gfra3, Ghrl, Gins4,
Glcci1, Gldc, Gls, Glt1d1, Glt8d1, Glyatl2, GM14744, Gmppb, Gna14, Gnat1, Gnb5, Gngt2, Gpatch4, Gpd1l, Gpr108, Gpt, Gramd2b, Greb1l, Grk5, Gsr, Gstt2, Gucy1b2, Gyg1, Hacl1, Hao2,
Hars1, Hck, Hdac11, Heca, Helz2, Herc3, Hes1, Hes6, Hhex, Hltf, Hmces, Hmgcr, Hmgcs1, Hrk, Hsd17b12, Hspa13, Hspa1a, Hspb8, Hsph1, Htatip2, Hykk, Ica1, Icam2, Icoslg, Ifih1,
Ifit3, Igfals, Igll2, Igtp, Ikzf5, Il10rb, Il1a, Il1b, Il2rg, Il33, Il6st, INF2Q, Inmt, Insig2, Irak3, Irf1, Irf6, IRGM1, Irgq, Irs3, Islr, Itgal, Itpr1, Jam2, Jcad,
Jchain, Jmjd6, Josd2, Kank1, Kank3, Kat2b, Kcnh1, Elk3, Kcnj8, Kdm6b, Kdsr, Khnyn, Kif16b, Kif21a, Kifc2, Klc4, Klf10, Klf2, Klhl25, Klhl6, Kmo, Kng2, Kras, L3hypdh, Lama3,
Lap3, Large1, Lasp1, Lcp1, Ldaf1, Ldb2, Lenep, Lepr, Leprot, Lgals1, Lgals2, Lgals9, Lgr4, Limk2, Lin7a, Lix1l, LOC100909491, LOC100909928, LOC100910424, LOC100910558, LOC100910973, LOC102546432, LOC102546572, LOC102551991, LOC102553917,
LOC102554026, LOC290071, LOC500013, LOC501038, Lonp2, Lpcat3, Lrat, Lrp11, Lrp2, Lrp5, Lrpprc, Lrrc20, Lrrc8d, Lrrfip1, Lrsam1, Ly86, Lzts3, Magi3, Mal2, Man1a1, Manba, Mapk9, Marcks, Mbtd1, Mcm10,
Mcm3, Mcm4, Mcrip2, Mcts2, Mdfic, Mdm2, Mef2c, Meox2, Metrnl, Mettl15, METTL7A1, Mfsd2a, Mga, Mgp, Mims2, Mmd2, Mmp15, Morc4, Mospd2, Mospd3, Mov10, Mreg, Mrnip, Mrpl47, Mrps18b,
Msn, Mst1, Mthfr, Mturn, Mx1, Mx2, Myc, Myo1b, Myo1d, Myo6, Naa10, Nab2, Nadk2, Nav2, Ncald, Ndst1, Ndufaf4, Nectin2, Nectin3, Nedd9, Net1, Nherf1, Nolc1, Nop58, Nos3,
Nox4, Nr1d1, Nr3c1, Nr5a2, Nrep, Nrp1, Nrp2, Nsdhl, Nt5e, Ntm, Ntng1, Nudt4, Oaf, Oasl2, Oaz2, Olfml3, Olr59, Opn3, Omd, Osbpl11, P2ry14, P2ry2, P4ha1, Palm2akap2, Palmd,
Pals2, Paqr7, Pcbp4, Pced1b, Pcp4l1, Pdcd4, Pde4b, Pde8a, Pdgfrb, Pdhb, Pdk4, Pdxkl1, Pdzph1, Pea15, Pfkfb1, Pgrmc2, Phlda3, Phldb2, Pik3r3, Pkn2, Pla2g12a, Pla2g4a, Pla2r1, Pld1, Plek,
Plekha5, Plekhb1, Plekhg5, Plin3, Plin5, Pls1, Plxna2, Plxnb1, Pmvk, Pnpla3, Poc1b, Pola1, Polg2, Pot1, Poteml2, Ppan, Ppcs, Ppdpf, Ppfia1, Ppfibp2, Ppl, Ppm1h, Ppp1r15a, Prcp, Preb,
Prep, Prkaa1, Prkar2a, Prkcb, Prkra, Prmt7, Prodh1, Proser2, Prss32, Prune2, Prxl2c, Psd3, Psmc5, Ptdss2, Ptger3, Ptpn21, Ptprc, Ptprf, Ptprm, Pusl1, Pxylp1, Pycard, Pyroxd2, R3hdm2, Rab38,
Rab3gap1, Rab40b, Rabep1, Rad51b, Ralgps2, Rangrf, Rap2c, Rasgrp3, Rasl10a, Rbm25, Rbms3, Rcan2, Reep1, Reps2, Retreg1, Rexo4, Rfc3, Rfx7, RGD1559600, RGD1564480, Rgs2, Rint1, Rnf11l2, Rnf125, Rnf126,
Rnf128, Rnf141, Rnf213, Rora, Rpf2, Rrp12, Rrp8, Rt1-ec2, RT1-S3, Rtn4rl2, Rusc2, Rwdd3, S100a11, S100a4, S1pr1, Samd9l2, Sar1b, Saxo6, Sbk1, Scap, Scyl3, Sebox, Sec22a, Selenop, Sema3d,
Sema4a, Sema6a, Serp1, Serpina6, Serpina7, Serpinb9, Sgcb, Sgf29, Sgk1, Sh3gl3, Sh3yl1, Shank2, Shisa3, Shld2, Sigmar1, Slc10a2, Slc12a3, Slc13a2, Slc13a4, Slc15a3, Slc17a1, Slc17a2, Slc17a3, Slc17a4, Slc19a2,
Slc22a25, Slc22a30, Slc22a4, Slc22a5, Slc22a8, Slc25a12, Slc25a23, Slc25a44, Slc25a48, Slc35a5, Slc35b1, Slc35d2, Slc35e3, Ca1, Slc41a3, Slc44a1, Slc46a3, Slc67a2, Slc8a1, Slc9a9, Slco1a4, Slfn5, Smagp, Smarca2, Smarcd2,
Smim14, Smlr1, Smtn, Snrpa, Snrpd3, Snx11, Sowahc, Sox4, Sox6, Spata13, Spink1, Spon2, Spring1, Spsb1, Srsf4, Ssr3, Ssx2ip, St3gal3, St3gal6, Stac3, Stambpl1, Stau2, Steap3, Stip1, Stn1,
Ston2, Strada, Stx18, Sult1b1, Sult1c2a, Sult1c3, Sult2a6, Syne2, Sys1, Tasor, Tax1bp1, Tbc1d31, Tbl1x, Tbl1xr1, Tc2n, Tcea3, Tceal1, Tcf19, TCPM1, Tead1, Tent2, Tent4a, Tfcp2l1, Tfdp2, Tfpi,
Tfrc, Tgfbi, Thoc5, Thop1, Ticam1, Tifab, Timm10b, Timm17a, Timm21, Timm9, Tiparp, Tkt, Tmbim7, Tmcc1, Tmed5, Tmem176b, Tmem26, Tmem37, Tmem38b, Tmem41a, Tmem50b, Tmprss2, Tom1l2, Tor3a, Tp53inp1,
Tpbg, Tppp, Tpst1, Trim2, TRIM34B, Trim36, Trim5, Trit1, Trmt61a, Trpm7, Tsc22d1, Tsku, Tspan18, Tsr1, Ttc3, Ttc8, Ttpal, Tubb4b, Twnk, Txnrd3, Uba5, Ube2g2, Ube2k, Ufd1, Ugp2,
Ugt2a1, Ugt2b1, Umps, Usp2, Usp28, Usp54, Usp8, Vcpip1, Vegfb, Veph1, Vldlr, Wasl, Wrn, Xiap, Xrcc1, Yeats4, Zan, Zeb2, Zfp189, Zfp217, Zfp354a, Zfp367, Zfp385a, Zfp444, Zfp512b,
Zfp608, Zfp704, Zfp874b, Zfpm1, Zfyve1, Zfyve16, Zfyve21, Zmym4, ZNF436, Znrd2, Znrf2, Zswim7, Zxdb
